Organism: Homo sapiens
Source: Enrichr library L1000 Kinase and GPCR Perturbations
Set type: genes differentially expressed after knockdown, knockout, mutation or overexpression of the named gene
Resource: https://clue.io/

Up-regulated or higher (300):
SIM1, INSRR, C5AR2, AQR, CNOT4, FCN2, CHRNE, CD28, KSR1, SAFB, SRC, MYO7B, SLC9A7, GDAP2, UTP14C, KIR2DS2, ETV3, IBA57, OR7C1, MTERF4, FOXC2, ZFYVE9, LINC01587, MLL4, RNF6,
KPNA5, NPVF, HOXD9, AZGP1P1, RNF216, CASKIN2, GUCY2F, COL4A3, PPP4R2, MYH3, NR0B2, CAPN10, MTNR1B, CSF1, GLYR1, PDX1, PRDM9, ACVR1B, ADGRV1, NKX2-5, BTRC, ZMYM4, DCAF13, SIX3, SLC66A3,
PDPK1, IFNW1, PDCD1LG2, GUCA1A, IL36R, MAU2, ZC3HAV1, CHRND, MTMR12, JAM3, GRIP1, RPRM, OPRL1, AMELY, TRBV10-2, PCDHGA11, CDH15, CASR, OR2F2, MAGEB3, MROH7, EPB41L5, SEC14L4, SEMG1, ICOSLG,
RPL3, COX10, MARK4, SLC11A2, MYH8, POGLUT1, LILRA1, CMKLR2, RPL13A, NUP50, PPIA, CYTH3, APEX1, LONP1, RPL22, MYOG, SPIN2A, ENOX2, GTF3A, BAZ2A, PPIB, TMLHE, PYGO1, LOC729164, TNFSF18,
SRPK3, ADRA1A, MRTFA, HTR6, CDON, MYBPH, SCNN1D, SCNN1G, MYOD1, SPATA6L, TRMT44, CELF1, ENTPD7, POMP, GSG1, KLK13, IL21, KRT4, ACHE, SEMG2, PSG11, COL4A4, ZFTRAF1, PPY2P, ANKS1B,
NDUFS3, CRX, ELK4, ZNF749, ATP1B4, STRN4, KRT84, MUC3B, ST8SIA2, NF1, MYO3A, PRICKLE3, MECP2, ZNF609, KRT37, CWC25, COBLL1, AVP, RPIA, SPRED2, HS3ST3B1, TTC4, TACR1, PAPOLB, ZFAND3,
PABPC1, DNM2, WDR44, WNT6, BEST1, DICER1, GP9, CABP2, OR2J2, ACE, MAP2K4, RAPSN, HRH3, CAPN11, XCR1, LOC100129648, SCN7A, ZNF780B, MYF5, LPP, PRPS1L1, PITX3, R3HCC1L, KNOP1, IL17B,
KLHDC10, MIP, ZC3H7B, KCNH6, STRN, PFKFB2, POLDIP3, LINC00588, TM9SF3, AK2, TNS2, CLEC4M, FRAS1, NR5A1, BRDT, ZBTB7A, KPNA1, GNL2, COPS7B, IL17A, ARHGEF7, DAPK3, STK38, BRD7P3, ARID3B,
ITGB1, ABTB2, OR10H2, RNF122, NGDN, NCLN, DIAPH1, ZNF440, MUC3A, CADM4, SLC38A12, CCDC186, SLC19A4P, IMPG1, PVT1, RANBP3, TBC1D22B, MED9, HTR7P1, RNF8, LHCGR, ARHGAP26, SUPT7L, HEATR1, TAS2R7,
SLC39A9, LRTM1, SMG7-AS1, ACTL7B, RNF126P1, ITGB3, PLD1, CCNT1, TECTA, EPN3, B4GALT1, LATS1, KDM5C, CYP11A1, ITSN2, GP6, CHRNA4, OPRD1, USPL1, HOXD3, MIER2, PARD3, IL1RN, MAGEL2, DRD3,
PCDH11X, MCF2, TRPC3, LINC00474, SERP1, KRT19P2, SLC4A5, SPACA1, TRA2A, GAST, MUSK, MMP16, ELOVL5, PLSCR2, KIAA0087, PRPF38B, CAMSAP2, RNF40, OR2H2, TUBGCP3, QSER1, C14ORF56, ZNF343, MKRN3, NOX3,
NPHS1, PRKACG, FFAR3, PIAS4, SYNPO2L, MKRN7P, RELA, RPL29, SLC15A3, GABRR2, RABEP1, FOXD3, GUCA1B, CNOT3, TRPM1, PPP2R2A, PTTG2, TEX14, LY6G6E, DMPK, RGR, RXFP3, GP2, CTAGE11P, AVPR1A

Down-regulated or lower (300):
PCDH11Y RPGRIP1 LOC100131532 COX7C BARX1 PRO2964 RPL10A OR1D2 ACSBG1 PIWIL2 ARHGEF12 BLTP3B ABCB11 RNF170 NRL GLI2 DNAI4 ANP32CP TROAP H4C2 ZNF250 IFNA6 KIAA0509 PKLR ZFP30
NSD3 L2HGDH CNTN5 C19orf73 EPM2A BPY2 ZNF667 KNL1 PHAF1 RPL5 TSPAN2 SHH RFPL1S TMC7 CAMK2A CELSR3 QTMAN DR1 SIRT3 B4GALT7 EFCAB11 PFKFB4 ING4 SEC14L2 POU6F1
H3-4 UNC93A TPT1 PARVB CCDC28B PHTF1 ASB4 GNPDA1 TUBA8 KALRN TIMELESS GLT8D1 PMM1 RECQL4 ADRB3 ACSM1 ACTL6B LOC100131298 OCEL1 ANKMY1 PRY CROCCP3 NDUFAF5 CZIB TAAR5
ZFP2 ST7L GIPR KRIT1 PHF24 RPS2P45 POU2F3 CEP41 SGK2 DMC1 TYMS CIB2 RORC GRIK1 MASP2 MTOR ASH2L RAB40A RBFA VEZT ZNF493 TEX15 COMMD4 RAB40AL H4C13
CCHCR1 MAML3 CHAT HLA-DRB6 ZFP37 OR12D3 CRTC1 PRKN LHX6 TM2D1 KRTAP1-3 TRPC7 MXD3 SIRT5 TOP2A LOC730227 RPS8 ABI2 PSPN ZNF253 MUS81 CCS FAM182B GAD2 DIO3
RTEL1 DSTNP2 ROM1 THAP11 GPRASP3 UROD ZNF135 SIRT4 STX1A ADGRB3 PRO2012 GLRA2 KCNV1 UBTF TRAPPC11 PRKG2 H4C6 NPHP4 MAGEC3 RING1 KCNH1 MMP20 GRM1 ANP32A-IT1 CYP2U1
PRDM14 CMA1 SLCO1A2 PDE1B FAM86C1P MASP1 GAS8-AS1 GALT ICAM5 RNF14 DOC2A PRDM11 GPR15 INVS STAT1 IFNA2 USH2A FEZF2 ZSWIM8 KCNJ9 SNAP25 VPS11 SHBG NAA40 TEX10
ANO2 SSNA1 RBBP4 GPATCH4 MTNR1A GPR157 KRTAP4-7 PPY RCC1L ZNF277 GRIP2 SYT12 TBCCD1 MCM2 LAMB4 SCAND2P CEP290 NPR2 SMAD4 FLJ21369 CFAP70 LPCAT3 DELE1 ALDH1L1 NUDT6
IFNA1 MAK CACNA1I PYY KRTAP5-9 ABCD4 LRRC2 SLC49A3 RASGRF1 RGS6 KIF25-AS1 TASOR DLGAP1 CNDP2 CHMP4A HS2ST1 SSTR1 WEE1 MT2A L3MBTL1 ZNF236 MYCNOS DIPK2B SLC30A10 SHOX
CAT CRHR2 PIDD1 SPATA7 ABCD3 B4GALNT1 ID2B MBOAT7 IGHG1 SLC6A16 MRPS11 ELAC1 ST8SIA3 CEACAM4 EFR3B ZNF492 ACAA1 STUB1 FRK H3C7 FGF18 PDCL ZNF835 DLGAP2 RIMS2
HTR2A MRPL44 MORC1 EPOR ZNF214 LOC100507009 DOT1L USP22 BTBD8 RFX3 GJA9 KIF24 LRRN2 NR6A1 PHB2 GRK4 LARGE1 PHEX IL5RA SLC37A4 SMIM2 OPN1SW KRT38 PAOX NEURL1
ABCD2 ONECUT1 IQCH CD63 ATXN8OS PDE6A CCL27 PLA2G2E PADI1 HAUS5 MAPKAPK5-AS1 COQ6 BTD CATR1 TSR3 TPGS2 RPS6 TTLL5 TBR1 KIAA0408 C14orf93 GARNL3 PXMP4 CCDC121 MEPE

Gene list: PRPF4B knockdown 96h PC3
